Gene set: Myricitrin
Species: Homo sapiens
Database: Enrichr library LINCS L1000 Chem Pert Consensus Sigs
Set type: genes differentially expressed after treatment with a drug or compound
Resource: https://maayanlab.cloud/sigcom-lincs/#/Download

Up-regulated or higher (245):
SNRPG CD300A PDLIM3 NDUFAB1 PKIA OSER1 MRPL17 MSMO1 MAF TNC TSPYL5 FABP5 FAS S100A8 MPZL2 CDH2 THBD HMOX1 CNIH1 PHLDA1 GSTO1 RPA3 RBP1 PTX3 LAP3
IL33 PPIF NPY1R PSMA7 DMD CGRRF1 DIO1 SAMSN1 SERPINA3 RDH14 CBFB KRT15 CPB2 CCNB2 HTRA1 BAMBI GCH1 CYB5A ZCCHC10 SERPINF1 RPL26L1 ANKRD46 HSPA1A DAAM1 HP
EFEMP1 CAPZA2 PRDX4 PLS3 STK17A AK4 ACTG2 FRZB IL1RN CRIP2 AMD1 PPP1R3C APIP PLEK FABP4 FBXO3 FOXG1 PLN SIVA1 KRT23 CD59 EIF1AX SERPINB5 THBS1 GJA1
MARCKSL1 CDC42 BID PTDSS1 GMFG TIMM9 APOA2 TFRC UBE2C SCRG1 TSPAN13 CXCL12 TPM4 GTPBP8 NRCAM PAH WTAP ELOC DUSP6 GINS1 KLF10 C7 RELN HEY1 FAM107A
MMP9 SDC2 CLEC2B TMEM70 GPC3 SQLE SRPRB CD36 GYG1 HBD PPBP S100P DUSP2 CKS2 GOLGA7 SORBS1 CD48 SKP1 AIMP1 MARCKS LXN ACYP2 RSL24D1 LMO2 S100A9
CD163 VCAM1 MSR1 HSPA14 INSIG1 FABP7 MED28 UBE2D3 GGH CD52 EAPP GOLT1B MGAT4A TYROBP PGK1 CLEC7A GBP1 LPL FST UCHL3 ADM DCN MYBPC1 AMBP CAMK2N1
MAFB NEBL TMEM47 BCL2A1 LHFPL2 CLC CSTA PDPN SRPX LCN2 MPC1 MB IDI1 PSMD10 SLN CHI3L1 YRDC TEK TGFBR2 CLU PUDP ENC1 USP7 GLUL TNNT1
TFPI ADGRL4 PLEKHF2 MS4A4A B3GNT2 C1R HOPX SIK1 HBB AHR ELOVL2 DACT1 APOB EBAG9 GPX3 LTBP1 RAB5IF FTH1 RNF139 RGS1 DOCK4 KHDRBS3 RAP2A LYZ RLF
SCML1 LTF NXT1 HIGD1A WWP1 PEG3 ZBED8 PITPNC1 HS2ST1 TOX3 FAM162A EMP2 SELL FOXD1 KCTD12 FBXO11 PROX1 APOC2 RBM7 ENY2 FJX1 ROBO1 EIF4E2 RGS4 KRT13
TF DOK5 PITX1 GZMK PLK1 ARG1 GAS1 ID4 CPVL TM4SF1 HILPDA LYVE1 UGT2B28 MYC POLE2 WWTR1 IL6ST SGCE CCDC85B ASCL1

Down-regulated or lower (238):
ABCC10, ACAD8, ACADVL, ADCY1, AGRN, AHCYL1, AKAP8L, AKT1, ALDH1A2, ALDH5A1, ANKRD11, ANXA5, AP3D1, APLP2, APOD, ARG2, ARID4B, ASL, ASNS, ASS1, BAZ2B, CACNA1D, CAPG, CAPNS1, CASP10,
CBS, CCS, CD151, CDC37, CDK5RAP3, CEP55, CHAC1, CHGB, CIT, CKB, COCH, COL6A2, CRISPLD2, CRYBG1, CTBP2, CUL7, CX3CR1, CXCL5, DAAM2, DDAH1, DEFB1, DEGS1, DMXL2, DNAJB2, DNMBP,
DYNC1H1, E2F2, EGR1, EIF2AK1, EIF5B, ENPP2, EPB41L3, EZR, FAM117A, FAM50A, FBP1, FBXW4, FIS1, FKBP11, FSTL1, FZD2, GABBR1, GALC, GALNT12, GALNT7, GLG1, GNA11, GOLGA8H, GOLM1, GPI,
GRIA2, GSDME, GSTP1, GUSB, HADHB, HEATR1, HERPUD1, HIP1R, HLA-B, HMG20B, HOOK2, HOXB6, HOXB7, HOXC10, HOXC6, IDE, IGF2R, IGFBP6, INPP4A, IRF4, IRF9, ITGA3, IVD, JCHAIN, KCNJ16,
KCTD5, KIF14, KIF20A, KPNB1, KRT17, KRT18, LAMP1, LEF1, LGALS1, LMO3, LRP10, MAGEB2, MAOA, MCCC1, MED13, MET, MSX1, MXRA5, MXRA7, MYB, MYOF, MYRF, MZB1, NBPF10, NDNF,
NDUFV1, NFE2L1, NFE2L3, NINL, NPC1, NTRK2, NTS, OGA, OGDHL, OGFOD3, OGT, OLFM4, P2RX4, P4HB, PAK1, PBX3, PBXIP1, PCBP2, PCDH9, PCK2, PDE4A, PDZK1IP1, PFKL, PFKP, PGGHG,
PILRB, PKD2, PLAAT3, PLEKHA5, PLXNB2, PPFIA1, PPP2R5E, PRAME, PRKCZ, PRKDC, PSAT1, PYCR1, PYGL, RAB38, RABEP2, RBM26, RBM47, RBM6, RCBTB2, REC8, RELB, RHOB, RNPEP, RPA1, RPL39L,
RPS4Y1, RPS6KA2, RRBP1, SCUBE2, SDHA, SEC62, SEL1L3, SETDB1, SFTPA2, SFTPB, SH3GLB2, SHC1, SHMT2, SIDT2, SIRT3, SLC38A10, SLC39A6, SLC4A4, SLC67A1, SLC7A11, SMARCC2, SNAP25, SOAT1, SORD, SPAG9,
SPATA20, SPG11, SPINT2, SPOCK1, SPOP, SSX1, ST6GALNAC2, STAT6, STIP1, SULT1C2, SYT1, TBC1D31, THBS3, TIMELESS, TIMP1, TLK2, TMEM135, TNFSF10, TPSAB1, TPSB2, TRIB3, TRIP6, TRPM4, TTC3, TTC39A,
UCHL1, UGT8, UPF3A, VAMP1, VPS16, WDR13, WDR45, YWHAH, ZC3H11A, ZDHHC11, ZKSCAN1, ZMAT3, ZNF638
